Gene set: Folic acid_NCI-H2122
Species: Homo sapiens
Database: Harmonizome dataset Tahoe Therapeutics Tahoe 100M Perturbation Atlas
Description: Folic acid perturbation in NCI-H2122 cell line (Tahoe Therapeutics)
Set type: drug perturbation
Association: gene-drug perturbation associations by differential expression of gene following drug perturbation
Measurement: gene expression by RNA-seq

Increased expression (100):
LAMC2, RIGI, GRB10, NDRG1, MUC16, ARHGEF28, PARP14, PSD3, SLCO3A1, LMO7, GBE1, DUSP5, MYO1E, CD44, TMPRSS4, BNIP3, STAT1, PLAU, MAGI2, IRF6, MBNL2, MXD1, ESYT2, HERC1, MT2A,
PTPRA, TP53BP2, NFIA, SMAD3, WDR7, PRKCA, METTL15, HIVEP2, TRIM44, APBB2, EHBP1, TGFB1, LIMCH1, CALU, RBPJ, PTPRK, MLLT3, MSI2, SLK, PTPRR, FHIT, MYO9B, KIAA0232, PKP4, SMURF2,
NEBL, WDR33, THSD4, KDM4C, RORA, HDAC9, NME7, SERPINA1, FZR1, PMEPA1, SEC31A, SLC20A2, TRAF3, CNNM2, SUPT3H, GMDS, ZC3HAV1, UMAD1, KRT19, CHD4, ZNF395, ICAM1, ARL5B, TMF1, DDX60L,
SEC23B, PLXNA2, BCL10, CEACAM1, PDLIM5, NAV2, BMAL2, IGF2BP3, AK1, ANKRD11, FGD6, TAS2R14, ADM, ANKIB1, FNDC3B, TAF15, FRMD6, YTHDC1, MYOF, ENKUR, FHL2, CLU, NFKB1, ATP2B4, LMAN2

Decreased expression (100):
PDE4D, GAPDH, HSP90AA1, FTL, CEACAM6, TAX1BP1, CEACAM5, YWHAZ, IFIT2, H3-3B, TMSB10, NR3C1, RICTOR, IGFBP3, SLC38A1, NAMPT, F3, HSP90AB1, MED13L, ACSL3, ERC2, ELL2, RPS24, DICER1, PTMA,
RAB1A, IFIT3, IQGAP1, PTPN12, NPTN, S100A6, LRBA, PABPC1, GOLGA4, SMURF1, SRPK2, DSCAM, ASH1L, MCTP1, B4GALT5, FHIP1A, KTN1, MAP3K20, LRRFIP1, ITGB1, TPT1, ITGA2, MAP4K5, HSPA9, RB1CC1,
TXNIP, SYNE2, SNX9, GCLC, CD2AP, TRIO, KRT17, ARID4B, ACVR1, EXT1, MAST4, LPP, ELF3, S100A10, FTH1, CCNI, RPL12, RABGEF1, TMEM87A, OGA, NALF1, BPTF, STC1, ATOSA, BBX,
NPEPPS, MAP4K4, POLR2A, USP9X, OSMR, KDM6A, EXOC6B, PHLDB2, CPEB4, NEK7, TXNRD1, ATP1B1, NUFIP2, SET, KIF5B, ERBIN, DLG1, HIBADH, BASP1, PAFAH1B1, RPL35A, AKR1C2, RNF145, UBC, HM13
